Gene set: BRD-K04887706_AKT-inhibitor-1-2_A549_24_h_10_um
Species: Homo sapiens
Database: Harmonizome dataset LINCS L1000 CMAP Signatures of Differentially Expressed Genes for Small Molecules
Set type: small molecule perturbation
Association: gene-small molecule associations by differential expression of gene following small molecule perturbation
Measurement: gene expression by L1000 assay

Increased expression (77):
TSC22D3, NEBL, DHCR7, MARCKSL1, SCNN1A, 1060P11.3, MSMO1, LDLR, CPA3, SLC2A6, CDH1, SEMA3C, HMGCR, NR4A3, HMGCS1, DOCK9, ACAT2, SREBF1, DUSP5, OLFM4, ZNF331, CCNG2, CD24, ZNF91, NR4A2,
LSS, IDI1, EBP, FDFT1, FADS1, TFAP2B, PLAU, RAPGEF5, SCD, HPGD, SPTSSA, DCN, COL11A1, CYP51A1, SPINK1, EIF1AY, COL10A1, SLC5A3, FASN, TPSB2, TPSAB1, MTF2, TBX3, ALDOC, KCNJ2,
LIMCH1, CTSK, DNAJC12, FDPS, MID1, LXN, PNMA8A, CD200, SFTPB, INSIG1, SQLE, ELOVL6, IGKC, DUSP4, CD55, IGL, PANK3, GM2A, IFITM1, ENTPD1, RNASE1, MYO5C, DHCR24, LDOC1, INHBB,
RPS6KA2, SLC38A1

Decreased expression (30):
- STK17A (serine/threonine kinase 17a)
- PITX1 (paired like homeodomain 1)
- TNC (tenascin C)
- INTS13 (integrator complex subunit 13)
- EIF5A (eukaryotic translation initiation factor 5A)
- ERGIC2 (ERGIC and golgi 2)
- WWTR1 (WW domain containing transcription regulator 1)
- PLTP (phospholipid transfer protein)
- CCNB2 (cyclin B2)
- UPK1B (uroplakin 1B)
- SCRG1 (stimulator of chondrogenesis 1)
- MT1M (metallothionein 1M)
- PFKP (phosphofructokinase, platelet)
- GRWD1 (glutamate rich WD repeat containing 1)
- GLIPR1 (GLI pathogenesis related 1)
- JUN (Jun proto-oncogene, AP-1 transcription factor subunit)
- IFRD2 (interferon related developmental regulator 2)
- BMAL2 (basic helix-loop-helix ARNT like 2)
- MED21 (mediator complex subunit 21)
- LOX (lysyl oxidase)
- S100A10 (S100 calcium binding protein A10)
- CAPRIN2 (caprin family member 2)
- BCAT1 (branched chain amino acid transaminase 1)
- DTNA (dystrobrevin alpha)
- RCAN1 (regulator of calcineurin 1)
- COTL1 (coactosin like F-actin binding protein 1)
- CD44 (CD44 molecule (IN blood group))
- DNM1L (dynamin 1L)
- ENC1 (ectodermal-neural cortex 1)
- GOLT1B (golgi transport 1B)
